Gene list: LY-215490
Species: Homo sapiens
Database: Enrichr library LINCS L1000 Chem Pert Consensus Sigs
Set type: genes differentially expressed after treatment with a drug or compound
Resource: https://maayanlab.cloud/sigcom-lincs/#/Download

Up-regulated or higher (244):
ACTB, ACTR10, ALOX5AP, AMIGO2, ARPC3, ASS1, BCAT1, BTBD3, C1D, C1GALT1C1, C1QA, C1QB, C2CD5, C7, CA3, CALHM2, CAPZA2, CASP2, CASP8, CCNB1, CCT5, CD55, CDA, CDH11, CDK1,
CEMIP, CGA, CHAC1, CILP, CKAP2, CLIC1, CLIC5, CNIH1, CNIH4, CNPY3, COA3, COMP, CPB1, CREB1, CXCL10, DAPK1, DCN, DDX47, DHX15, DLX2, DNAJC12, DSE, DUSP11, DUSP12, DUSP6,
EEF1A2, EGR2, EIF1AX, ELOVL4, EPHA3, EXT1, FASTKD3, FBLN2, FBXL12, FBXO3, FCER1A, FCGR2B, FRZB, FST, FUT1, FXYD5, GAS2, GOLT1B, GTF2B, GTF3A, HAL, HAX1, HIGD1A, HOXB6, HSPA8,
HTRA1, IDH3A, IER5, IFI30, IFITM1, IFITM2, IL18, IL1RAP, IL32, ILF2, ISG15, ITGBL1, JAM3, JMJD6, KDM6A, KLF10, KLHL41, KLK6, KRT10, KRT23, L1CAM, LAPTM4B, LDHA, LGALS3BP, LYPD1,
LYPLA1, MANF, MB, MCL1, MED21, MEST, MFAP5, MMP2, MOXD1, MRPL13, MRPL9, MSR1, MTRR, MUC16, NAT1, NDP, NEK7, NIT1, NLGN4X, NNMT, NPTX2, NR2F6, NREP, NSG1, NXN,
OLFML3, OXTR, PAEP, PAFAH1B1, PARVA, PCGF1, PCLAF, PCNA, PCSK1, PCSK6, PDGFD, PDLIM3, PDLIM5, PEG10, PGBD5, PIGC, PLAC8, PLS3, PNO1, POLE2, POLR1D, PPARG, PPIC, PRDX2, PRELID3B,
PRPF4, PSMA1, PSMA2, PSMA4, PSMA6, PSMC6, PTGIS, PTS, PUDP, PYCARD, QPRT, RAB20, RAD1, RAN, RBP1, RCAN2, RDX, RECQL, REEP1, RGS16, RGS2, RPRD1A, RTN2, S100A4, SC5D,
SCGN, SDC1, SDHC, SDHD, SERPING1, SF3B4, SGCB, SIRT3, SLC34A2, SLC38A2, SLCO4A1, SLIT2, SLN, SLPI, SMARCD3, SMC1A, SNX7, SORL1, SOWAHC, SPINK1, SPON1, SPRY1, SRP72, SSR2, ST6GALNAC5,
SUB1, SUCLA2, TAGLN, TAGLN2, TEAD1, TEFM, TENT4A, THBS2, THY1, TIMM17A, TIMM17B, TIMM8B, TIMM9, TIMP1, TIMP3, TMED7, TMEM126B, TMEM14A, TMEM165, TMEM267, TMEM70, TNFRSF12A, TNFRSF21, TOP2A, TPM4,
TPST1, TRAPPC13, TRAPPC3, TTN, TXNDC9, UBB, UBE2K, UNC50, VAMP5, VAMP8, VPS72, VSIG4, WASF1, YWHAE, ZBED2, ZCCHC10, ZFPM2, ZNF468, ZNF586

Down-regulated or lower (244):
RGS13, INPP5F, GALNT12, PNMA1, SLC25A1, ATP6V0E2, KCNJ16, EFNB2, PCDH9, ALDOB, PODXL, TAL1, GLYAT, ALDH5A1, MT1G, MT1E, CDK14, CALML4, TGM2, EIF4B, CSGALNACT1, ADD3, FADS2, NDRG1, PFKFB3,
ADIRF, SLC1A1, MYB, S100A7, TPD52L1, TPSB2, MYH11, KRT15, PGAP3, BEX1, BMP4, NME4, GGA1, PIR, SLC17A5, ASAP2, DSP, NEBL, MT1H, OAT, PSIP1, KRT19, TMT1A, LETMD1, MT1X,
ALDH3A1, CPA3, RBM34, MXI1, TMEM268, OLFM4, TSPAN1, FXR1, RPS4Y1, SLC7A11, COL9A3, LYN, AHNAK2, FABP4, SLCO4C1, CYP1B1, CDH3, PFKL, CES2, KBTBD11, DDIT4, PDE2A, PLA2G4A, FCGBP, DDB2,
RAC2, KYNU, RARRES1, NOP53, CBX7, PRKD3, IGFBP5, RASA4, CXADR, EIF1AY, FASN, SLC7A7, MT1M, MGAM, ADAMDEC1, AGR2, PHF21A, IDH2, TNFSF10, CNN1, TBX3, DDT, KDM5D, SLC4A4, PBLD,
FXYD3, CRAT, CLDN8, WWOX, DIAPH2, NHERF1, DYNC1I1, GPI, CXCL1, RRAGD, CLCN3, FGFR3, CXCL3, AMACR, PPP3CA, ENO2, PILRB, LGALS2, IKZF1, PMP22, MICAL2, EPHX1, PFKP, PDZK1IP1, MGP,
PYGB, ACO2, SMARCA2, MMP1, GLDC, ALCAM, MSMB, SERPINA3, SLC24A3, AK4, CYP4F3, DCXR, CXCL2, PRAME, STC1, SPAG4, ADRB2, SPARC, CSTA, TRPM4, CIRBP, NUPR1, GPRC5B, PNKP, DDX3Y,
GNAI2, BCR, KRT6A, TGFA, PDZK1, TFF3, CD74, EPCAM, PLOD2, QPCT, GMDS, TRIB2, CDH1, USP9Y, SPP1, GALNT7, GPM6B, PDCD4, CD9, LSS, PPOX, PLA2G7, SORBS1, PDE8B, MAOA,
TLR4, TUBB2A, CSRP2, GALC, LY75, AQP9, KHK, NTRK2, SNCA, EFCAB14, PLAAT1, PLPP3, TSPYL5, JAG1, MAF, SPOCK1, HLTF, MT1F, PROM1, MMP12, UPF2, ALDH1A1, DHTKD1, DDX42, FAM171A1,
ALDH6A1, EGLN1, KDM3A, KLF2, RGS5, GNA11, COG7, CRISP3, GNAQ, LTF, ZNF395, DRC9, MUC2, G0S2, QDPR, SFRP1, CIB1, SGK1, ACTG2, UCHL1, GNG11, CAPN3, CXCL8, KLHDC4, KRT6B,
SLC6A8, SORBS2, ZBTB16, LAMP3, PTGER4, SCD, CLDN7, POSTN, AMDHD2, ABLIM1, FGF13, SPINT2, AKAP12, TFF1, TACSTD2, REG1A, HOOK2, CES1, KRT5
